Organism: Homo sapiens
Source: Enrichr library LINCS L1000 Chem Pert
Set type: genes differentially expressed after treatment with a drug or compound
Resource: https://clue.io/

Up-regulated or higher (71):
- MARS1 (methionyl-tRNA synthetase 1)
- HUNK (hormonally up-regulated Neu-associated kinase)
- NCR3 (natural cytotoxicity triggering receptor 3)
- MAB21L1 (mab-21 like 1)
- NPR2 (natriuretic peptide receptor 2)
- GJB3 (gap junction protein beta 3)
- KDR (kinase insert domain receptor)
- BMP3 (bone morphogenetic protein 3)
- BAG3 (BAG cochaperone 3)
- KIF15 (kinesin family member 15)
- ANO10 (anoctamin 10)
- KLHL26 (kelch like family member 26)
- COCH (cochlin)
- TCF12 (transcription factor 12)
- MSX1 (msh homeobox 1)
- PRNP (prion protein (Kanno blood group))
- MAP2K2 (mitogen-activated protein kinase kinase 2)
- DTNA (dystrobrevin alpha)
- NBR1 (NBR1 autophagy cargo receptor)
- MYO10 (myosin X)
- TAF1D (TATA-box binding protein associated factor, RNA polymerase I subunit D)
- ALOX5AP (arachidonate 5-lipoxygenase activating protein)
- NPHS1 (NPHS1 adhesion molecule, nephrin)
- ITGA2B (integrin subunit alpha 2b)
- EHD2 (EH domain containing 2)
- NPAS2 (neuronal PAS domain protein 2)
- APOA1 (apolipoprotein A1)
- NOX4 (NADPH oxidase 4)
- NRP1 (neuropilin 1)
- PPM1H (protein phosphatase, Mg2+/Mn2+ dependent 1H)
- ASAP2 (ArfGAP with SH3 domain, ankyrin repeat and PH domain 2)
- QKI (QKI, KH domain containing RNA binding)
- MTMR7 (myotubularin related protein 7)
- ITGBL1 (integrin subunit beta like 1)
- CMPK1 (cytidine/uridine monophosphate kinase 1)
- DPF2 (double PHD fingers 2)
- HSPG2 (heparan sulfate proteoglycan 2)
- PRDM9 (PR/SET domain 9)
- HNRNPA3 (heterogeneous nuclear ribonucleoprotein A3)
- MEIS3P1 (Meis homeobox 3 pseudogene 1)
- GPC1 (glypican 1)
- TAF6 (TATA-box binding protein associated factor 6)
- GJD2 (gap junction protein delta 2)
- NRF1 (nuclear respiratory factor 1)
- TAOK2 (TAO kinase 2)
- SYNRG (synergin gamma)
- SDHD (succinate dehydrogenase complex subunit D)
- PRDM5 (PR/SET domain 5)
- PPFIBP2 (PPFIB scaffold protein 2)
- CAST (calpastatin)
- NR4A3 (nuclear receptor subfamily 4 group A member 3)
- ATP6V0E1 (ATPase H+ transporting V0 subunit e1)
- MT1G (metallothionein 1G)
- HUS1 (HUS1 checkpoint clamp component)
- PLPBP (pyridoxal phosphate binding protein)
- LOC145678
- LSM14A (LSM14A mRNA processing body assembly factor)
- NRIP3 (nuclear receptor interacting protein 3)
- TM4SF1 (transmembrane 4 L six family member 1)
- ADGRL4 (adhesion G protein-coupled receptor L4)
- MAP4 (microtubule associated protein 4)
- HAVCR1 (hepatitis A virus cellular receptor 1)
- KAT8 (lysine acetyltransferase 8)
- PPIA (peptidylprolyl isomerase A)
- LMO4 (LIM domain only 4)
- IL16 (interleukin 16)
- PID1 (phosphotyrosine interaction domain containing 1)
- ITCH (itchy E3 ubiquitin protein ligase)
- IL22RA1 (interleukin 22 receptor subunit alpha 1)
- NRG1 (neuregulin 1)
- NPM1 (nucleophosmin 1)

Down-regulated or lower (70):
ELK4, CENPM, C2, PSMD9, BLCAP, IKBKE, DNAJC22, CLDN7, FXYD5, CHRNG, CCL19, ESRRA, BAIAP3, ILK, CARMIL1, HLA-DMA, DYNC2LI1, CEP83, MISP, ADM, CAPRIN1, UBE2J1, AMDHD2, CAMK1G, LINC01565,
CPNE6, GJB5, AP1M2, CIB2, ARL3, ETHE1, CEACAM5, F11R, RASGRF1, DSP, KDELR2, CHIC2, SLC5A6, SH3BP5, TOP2A, RECK, AMZ2, DNAH3, HLA-DRA, CYP17A1, RAP1GAP, AP4E1, QTMAN, AIMP2, ATXN7L1,
EEF1D, NPBWR2, CLXN, CD84, AQP1, CDC42BPA, ACSBG1, DEPDC5, FDFT1, CEP135, CETN3, CREBBP, PLPP1, GATA3, CD59, RNH1, GCAT, CYP2A7, ABCA2, CHMP1B

Gene set: CPC013 HA1E 6H-s1005-10.0
